GSE70499_5_v_2_bmal1_mouse
Mus musculus (genes given as human orthologs), Harmonizome dataset RummaGEO Gene Perturbation Signatures

wt zt12 strain/background c57bl/6 /variation sex age weeks weight gram cage number liver sample collection time vs ko strain/background c57bl/6 /variation bmal1 sex male age weeks weight gram cage number liver sample collection time (RummaGEO, )

Study: GSE70499
Link: https://rummageo.com/term-search?q=GSE70499
Set type: gene perturbation
Association: gene-gene perturbation associations by differential expression of genes across RNA-seq samples from NCBI GEO
Measurement: gene expression by RNA-seq

Increased expression (1201):
ZNHIT2, EPHX1, JPT2, MIMS2, ARF3, NOP10, ZBTB7C, ORMDL2, PPARD, LAP3, ST3GAL1, NAXD, ADPRS, SLC41A2, TAFA5, SLC38A1, PTPRF, PIGBOS1, HJV, RAD54B, MICOS10, L3MBTL1, RPL8, MPPED2, PSMD8,
RTRAF, TPRG1L, ADRA1B, SULT1B1, AGMAT, RARRES1, SLC25A48, AAGAB, AKR7A2, MAL2, RPS25, MBOAT1, FHIP1A, PSMA3, SUCNR1, IGSF11, PAXX, ALDH16A1, AGXT, INAFM1, TMEM208, TTYH2, SNAPC2, PDSS2, APPL1,
SPOP, B3GAT3, SPINK1, LEPROTL1, HRK, GAS7, SNTB1, PPOX, RAB4A, SPATA22, TSC22D1, DNAJA4, CHKA, STARD6, FBXW5, N4BP3, FMC1, NAT10, CAPRIN1, PROSER2, BLMH, TMEM71, TAF10, PYURF, NDUFAF7,
PXMP4, PTTG1, MYO1B, CLDN2, TOR3A, CNNM1, RASSF3, PGLYRP2, ELOVL3, TSPAN14, CLPP, TMEM176B, SLC35H1, SMCO4, ELFN1, MAP7, LAMP2, LBP, ANAPC13, OCIAD2, PSMB3, NEU3, SCP2, AKR1A1, RPLP2,
CATSPER2, VTN, FXN, SRXN1, RNF144B, CCDC92B, TMEM177, GALE, SLC13A3, EVI5, MAGED1, SERPINF1, DHRS7B, PRSS50, MOCOS, FPGS, NET1, SYVN1, AGT, GASK1A, COPS6, EGLN3, GINS2, SCO2, SPATA24,
MYDGF, DPAGT1, FRAT1, TMEM160, ASAP2, NEBL, RPS8, PPP1R11, IRS2, CHIC1, MTHFD2, CCDC12, BNIP1, HDAC10, RPL13A, PRDX5, DERPC, LOXL4, PSMD4, ZNF462, DPM3, TYMP, RING1, CDK2AP2, SWSAP1,
TMIE, EMC6, TUBA8, LRRC56, PGP, NCALD, ORMDL3, ARSG, TINAG, WDR90, HMBS, UBE2E2, ERC2, PABPN1, ELP4, ABTB2, PTPA, OSER1, TMEM203, BLOC1S5, ZDHHC12, PPM1F, ACOX2, OMD, ORAI3,
RAB36, NOXO1, SIL1, SLC17A3, GALT, RAD9A, RPL19, SDC2, CHPF2, HGD, FAHD1, SLC67A1, RAB11FIP4, ITGB5, PSMA4, C12orf42, TMEM254, RPS24, RPL13, PDK4, OXA1L, APOH, TIMM13, HM13, SAYSD1,
RPL30, SLC11A2, FIGNL2, BRI3BP, LSM7, H2AJ, KYNU, SRMS, LRP5, FMN2, UNC119B, GSTK1, UBXN1, AVPR1A, SCARB2, GJB1, ZNF652, NDRG1, TRIM2, SARS2, FUCA1, FNDC10, MRPS12, TECPR2, LECT2,
VMO1, SELENOS, TNPO2, TPGS1, TMEM175, SDR42E1, CBS, RPS16, CLIC3, FAM50B, LINC02560, KDELR1, MED12L, ARAP1, HDAC11, KLHL22, NDUFA6, SHFL, PNRC2, CCDC85C, ANP32A, RPL41, PPP1R3C, INO80B, C1RL,
VKORC1, MICAL2, TSLIG1, MCU, RPL9, DAGLB, S1PR1, CCL25, MED8, TMEM218, PRKACA, CP, ZC3H12D, TMEM147, NSMF, C2CD4D, HIGD2A, AMPD2, RPL18, GCLC, RFESD, CLPX, CMC4, TMPRSS6, LGALS9,
SHANK2, LRRC8D, DTX4, MOXD1, PPP1R9A, PIGB, CA5B, BHMT2, AHCYL2, GRIK5, ADH4, SLC16A6, SDR39U1, LNX2, CNOT8, UBA5, TMA7, HECTD2, SLC20A2, LGALSL, CTSF, NFIL3, PDE9A, EI24, INCA1,
FNDC11, LHPP, GLTPD2, CGN, RBIS, SSR1, TSSC4, SNRPF, HDHD3, LRRC14, NFKBIL1, BSG, CX3CR1, SYS1, ELP6, NCOA5, CYP7B1, JTB, BOLA2B, RPA1, NDUFA3, SPON2, FNDC4, MGMT, SCAND1,
SLC1A4, ZNF839, TMEM250, COPZ1, CAPN2, SLC25A21, MRPL41, MAB21L2, MANF, AGXT2, FNBP1L, EVA1C, QSOX1, DMAC1, RNF121, DLC1, TMPRSS7, TNFAIP2, OXLD1, RPS26, THYN1, WDR89, RPS14, SLC26A4, LY6E,
GRIA3, EIF3F, PPM1B, ATP11A, BCO2, IGFBP6, ABLIM3, GPR137, MAPKAPK2, CDK6, CNIH1, LOX, ADISSP, OLIG1, MRPS34, ABCB11, GAS1, RPS2, RPL29, SERINC2, S100A1, SACK1F, CBLN3, TSPYL4, PIH1D1,
TMEM258, RPL37A, RBPJ, CIMIP3, DMGDH, MAD2L2, C19orf53, RPL28, PNKD, SLC17A1, RND1, ATP6V1F, NEK2, SRC, UBE2G2, SNRPD2, AGPAT2, BLTP1, RAB24, MPPE1, S100A10, GABARAP, OSGEP, LYPLA2, CCNG2,
PLA2G12A, RPL23, PRKDC, RFXANK, PACSIN3, PARP16, CNBP, PCBD1, HR, HMOX2, COMMD7, LRTM1, RPS11, COL5A3, INSC, PDIA6, CCNF, SHKBP1, LSM12, OS9, MEGF8, TRIR, DCDC2, HCRTR2, DNAH8,
SERPINF2, TRIM72, CYP2U1, SUB1, UBE2K, VPS26C, NPAS2, AADAT, SELENOI, DNLZ, CLOCK, DUS2, NDUFV3, HSBP1, LIPC, NEK6, LEO1, CREM, DPM2, CALR, TJP3, ACTB, WWOX, SLC33A2, NALF2,
BBLN, AASDHPPT, MGAT5, MPZL1, MIEN1, SURF4, CCDC22, STOM, RPS10, USP6NL, MOCS2, STARD13, REX1BD, NECAB1, SPATA3, SLC22A15, IFNAR2, PTTG1IP, FAU, SERF2, GADD45GIP1, CRELD1, CRELD2, MYPOP, POLR3K,
NIPSNAP1, WDR83OS, EMC9, UBL5, COX7A2, SPINT2, SEC22B, MAGEE1, CCDC124, PNKP, RPL14, REXO2, YIPF2, TBCD, CROT, SYNE1, PARP2, CASTOR2, CD164, PLPPR1, NDUFA2, BOK, MCRIP1, HINT2, NCKAP5,
C1orf50, CITED2, P2RX3, CCNI, WRAP73, SMAGP, CAMTA2, GFOD2, RSAD2, C18orf32, APOF, FGG, LRFN3, TMEM176A, PLPP1, SOWAHB, F2R, RPLP0, THRA, POMT1, NANS, SUMO3, ADAM11, NEDD8, CDX4,
S100A16, NDUFA12, MTNR1A, SLCO2A1, TPRA1, ARHGAP24, PI4K2A, DPP9, UBE2U, NINJ1, PNPLA7, BLCAP, C12orf57, ZFAND5, BRK1, SEC11C, GFER, NDUFAF2, MMP19, RPS19, AMACR, SLC18B1, FDX2, ANKRD39, PITHD1,
TRPT1, CAPN3, EMC10, STT3B, ZNF687, DHX32, COX7A2L, COX14, C8G, FGB, CELA1, EEF1G, AARSD1, PROB1, SOX9, IGFLR1, NID2, UGT3A1, SLC25A15, GPS1, PIGT, WNT5A, RPL36AL, ATF6B, IL4R,
TMPRSS9, CKS2, COL4A2, MRPS10, SDF2L1, RPL15, TLE5, PIN4, C2CD2, GRK5, PLP2, CLUH, PPP1CA, CCDC3, SPCS2, RMND5B, CRIP2, HFE, MICU1, PARVA, SMO, SNX24, RPL11, STX7, SGSM2,
CIB1, FAM114A1, C11orf71, DNAJC7, NEB, RPS5, KRT18, CPNE8, RPL38, STAT5B, HAPLN4, LMF1, ZNF618, RPL7A, PLEKHJ1, PSMC4, RFX4, SMIM19, TMED9, GPSM2, SRCIN1, NRN1, NDUFA13, TMEM238, CIMAP1B,
INSIG2, SLC45A3, THEM5, PPIB, FAM110A, RPL39, MAZ, PALLD, TRAPPC6A, ADPRH, THPO, RPS18, WDR91, RHBDD3, STX1B, ARL4A, C1QTNF4, ADCY1, FAM20A, CEBPE, COL12A1, ARHGEF19, GTF2E1, KIF5A, RWDD3,
PSMD11, SNRPD3, ERI3, CHMP4B, WRNIP1, C1orf216, RPS15, TSPAN9, CACNA2D3, BHMT, HEBP2, ALKBH7, COL18A1, SLX9, MIF4GD, RNF144A, NOL4L, RPS29, RPL18A, AVEN, RAB4B, GNAT2, SFTPD, TUBB4B, CCDC166,
SLC39A11, TMEM223, MINDY1, VTCN1, FAM53B, BAAT, TEX2, MDP1, FEM1C, DBNDD2, PEX11G, COL4A1, EARS2, CEP44, TTLL12, RPS3A, ASCC1, SEPTIN9, HYOU1, TBCB, MPP4, RAB32, CHRM3, PEX39, MPRIP,
RPS21, CRY1, ISOC2, NETO2, LSM11, CTH, HEBP1, SPSB3, MARCHF2, SH3PXD2B, FAM222A, GCGR, STX4, SGCG, PRELID1, HTATIP2, PECR, C5, CREG1, OVCA2, ITSN1, FAM131C, PLG, H3C13, ZNF707,
LDLRAD4, GCKR, SNRPA, ASPSCR1, GTF2H5, ATP8B4, FAM13B, TARS1, MVB12A, GBF1, RPS17, TOMM6, TIPE1, CLDN1, CSRP3, NACA, BCL7C, TREM2, CHCHD2, ISCU, MCTS1, EIF3I, TMEM167A, PITPNM1, COPS9,
SERPINA7, ZNF622, DDAH1, ROMO1, SMARCD1, AP2A2, LSM2, RNF141, LASP1, SLC49A4, METTL26, PKD2L2, ANO10, UBE2L3, LRG1, GLO1, E2F2, BORCS5, MAB21L4, NECTIN1, EFNB1, RHPN1, RPL4, CARMIL1, PPDPF,
CHID1, EXOSC9, FRAT2, PPP1R14A, PYROXD2, MYL6, FMR1NB, PDRG1, TMEM271, CUL2, DHRS9, SLC4A4, RPS20, ASIC1, PNP, CTF1, RPS9, ST6GALNAC3, C2orf72, TENM1, PDE4B, PDLIM1, H2AX, NTRK2, ANKRD23,
SLC39A8, SORBS2, SGPL1, FBXO36, TIMM17B, RPS4X, CCN4, PTK6, GLIPR2, SLC66A2, ALG3, RPGRIP1, PGAM1, CALD1, CORIN, RABGGTB, PHPT1, GRAMD1B, NOL12, SLC16A1, RORC, ERP29, MAGIX, THNSL2, CEP72,
SMDT1, SIRT5, RD3, C6, RACK1, PNRC1, LAMTOR2, FBXL15, SLC68A1, PIK3R3, RPL36A, ABHD17C, CCDC25, LMO2, GABRB3, COX19, CDO1, ASGR2, C8orf82, CYP8B1, SCAMP5, CAPNS1, CARS2, SIX5, RPL34,
NHP2, SOX4, TMEM205, YPEL2, MRPS16, LRP2, SNX32, ACAD8, CZIB, DESI2, RBPMS, LRRC41, RABL3, FOXS1, TARS2, DDHD1, CLDN18, HTRA2, CFL1, B4GALNT1, CS, MRPL36, RTN4RL1, NFASC, KIFC3,
DYM, RECQL4, FZD5, COQ8A, POLR3H, GGCX, CLEC4D, LSM4, SUOX, SCARB1, GFOD1, NKIRAS1, NEU2, MTHFR, TENM2, PRDX1, RPS23, AKT1S1, AEN, DIAPH1, FAT1, HNF1B, GPC4, AP2S1, BTG1,
PCED1A, COQ10A, BMAL1, PPM1H, TSPAN33, RPS28, MISO1, ZCWPW1, ASAP1, CUTA, SLIRP, PPP1R35, AZGP1, RPL3, FAM219B, NABP2, ARHGAP18, ARHGAP10, APBA2, CMPK2, RNF125, APOC3, RPL23A, CA1, TXNDC15,
SH3PXD2A, MREG, UQCC3, FAAP20, PDIA3, C19orf33, ZNF385A, TCTA, GLDC, APOA2, C22orf39, UBQLN1, NARS2, SLC15A5, SLC30A10, TMEM102, C1orf122, DYNLL2, LGR5, ANTKMT, PPIL6, RPL27A, GRHPR, METAP1D, DPH6,
MRAP, C15orf40, RCBTB2, FGA, F12, FMNL2, MRPL54, RPL22, SSU72, TAB2, SDR9C7, NHLRC1, DAPK1, CDPF1, BCAT2, FKBP4, ITIH3, TZMP1, CA14, RPS6, HNRNPA0, NT5M, ITIH1, ATG101, SGPP1,
SET, PSMD2, NOSTRIN, APOC4, MAPK15, DHRS3, ETV6, CNNM3, SMPD2, RAF1, ARMC9, PID1, MRPL52, MRNIP, OAZ1, VMAC, ECHDC2, GJC3, METTL23, FTH1, NACC2, NNMT, CD81, RPL10A, RPS19BP1,
ATG7, MED24, EEF1B2, RPL32, RPS27A, SRGAP3, RPL35A, LAMTOR1, CMTM6, SUGCT, SELENOH, DUSP12, TOP1MT, TOX2, MGST1, RPLP1, RPL7, MAB21L3, PLD1, AGPAT3, ZNF524, CINP, PLEKHA1, NPNT, LPL,
NAT9, TPST2, PSMC1, DCAF11, RPL31, DNAJB11, DEFB136, NMRAL1, PYM1, PFDN5, GRB14, CNP, MTCH2, ENPP3, ING4, ARPP19, UROS, NUDC, ETHE1, ANKRD40CL, LDHA, SLC17A4, SPRING1, AMT, ZNRF2,
ADAMTS4, TBCC, RPL17, TMEM243, KLHDC8A, LEAP2, PGLS, SEC63, CD9, LRRC51, DDC, SLC27A4, RPS7, DEXI, TRAPPC1, COMT, AASDH, FAM151B, ZNF771, UQCC2, FAABTP, TPRN, GATD1, STOML3, GGCT,
DKK3, TRMT9B, MRPS18A, CHRNB4, ARFGAP2, PRR13, RPL36, CTSZ, NEDD4L, PHOSPHO1, NR2C2AP, XRCC1, WASHC2C, ATP4A, CYB5R5, DENND2B, PSMG2, DNHD1, TC2N, C1orf115, EXOSC7, PON1, C2orf68, CYP21A2, DYNLRB1,
PTPRS, ITIH5, MRPL44, NTPCR, PHKG2, CYP4F22, ZMAT2, RTP3, CAPN15, EPS8L2, RPL24, RNF10, CDKN1A, POU6F1, SLC16A2, EFNA1, HPS1, CDCP1, ZNF473, LOXL1, RPL26, CIB2, TSR3, PYGL, EIPR1,
RAB3A, AMDHD1, NUDT1, POLB, GSR, LINGO4, LMO4, RPN2, FAM89A, LAGE3, GNA14, OAT, ATF5, PLA2G12B, KRTCAP2, BMP1, LONP2, GGACT, WDR72, KIRREL3, NR6A1, POMP, RHOD, HSD3B7, PSEN2,
NDUFS6, SIGMAR1, PDGFC, RPL6, FZD8, SERPINA12, SGCZ, RPL35, PDIA4, SZT2, NR2F6, PITX3, LIMCH1, NIBAN2, TTC38, SLC34A2, HSPA5, CTSL, FBXO44, NDUFA11, MED28, MRPL18, ITIH2, CHCHD5, BSCL2,
SEPTIN11, LITAF, SLC44A1, DNMT3B, RPL21, TARDBP, ABCA2, ERGIC1, RPSA, PDE7B, TRAF3, C6orf118, UQCRQ, GPX4, RAB5IF, MRPL14, NBEAL2, RPL22L1, RAI14, COMMD3, TUBB2A, RFC5, C6orf89, ITPK1, TFAP4,
ZNF692

Decreased expression (989):
PLCE1, FMO2, TPPP, PER1, FMO5, FOXO3, ABHD2, MYO9A, AMER2, GNG12, SPTB, TEF, MTM1, SLC6A9, DPYSL5, TRAK1, IGF2BP1, PRKACB, PFKFB3, ZBTB20, SYNE3, DOCK9, IQGAP2, SMARCA2, EHHADH,
SLC39A14, ABCD3, GPRIN3, PIK3CB, SULT2B1, ALPL, AK4, CENPA, PIEZO2, PCBP3, LSR, IL17RB, ASAP3, MAOB, ACAA1, CLMN, ABCC4, GABPA, AMIGO2, ABHD15, SMIM1, AGGF1, ZAP70, PALMD, VWA8,
TPM2, RASAL1, UGT8, DBP, CCP110, MYO1D, TCN2, AMIGO1, ADGRG2, HS6ST1, SYNE2, TM4SF4, PER2, TMF1, TRIM59, RHBDD2, CHD9, BKGD, CRYBG2, FKBP5, NR1D1, SYNE4, DNAJA1, KIAA0319, AKT1,
TRIM24, KIF19, RAB11FIP2, BMP7, POU2AF2, NUFIP2, ACOT13, LYPLA1, HMGA2, ZYX, HCN4, CYP39A1, WDR86, MTSS1, DIO3, TMC6, ATRX, AZIN2, SIPA1L2, AQP4, HAMP, GPX7, KRT23, LIPG, SPTSSB,
PPARG, CEBPB, CYSTM1, SERPINA6, USP25, SLC43A1, CORO7, PELI2, ANGPTL7, AFMID, DAAM1, NOCT, HSD17B13, MAP7D3, SDS, SLC37A4, UBR5, SERPINE1, SLC38A3, PDZK1IP1, RABL6, RNF186, WEE1, PDPR, ANXA11,
VCAM1, COQ10B, DST, TJP1, GOLM2, FGF1, GPT2, RAB3D, DISP2, ANGPTL2, SLC13A4, RANBP2, RASGRP2, MPC1, UNC5B, CIPC, ARAP2, TFF2, GNS, NMNAT2, TMEM237, SNX10, CHUK, ARHGEF39, CCDC88C,
PPP3R1, GCNT4, ALDH1B1, SFRP5, EPHA1, PDIA5, DYNLL1, EIF4E3, PDK1, SACK1A, LPGAT1, ANK3, PLEKHA8, SMIM22, HSD11B1, SPARCL1, AKAP9, CYGB, ARHGEF17, GPAT3, SGCE, BIRC2, SELENOP, LACC1, MKNK2,
UNC79, ARL5B, PCP4L1, SLC39A5, IRF2, TOB1, PSMA1, TCF20, LRP2BP, ARRDC2, MYADM, SNW1, SLC38A2, MAP2K6, LIN7A, N4BP2L1, SLAMF8, RIC3, JADE1, TOR1A, PPARA, GLRX, RAD23A, CPT1A, TGFBR1,
FAM234B, PREX2, SWAP70, AMOT, SMAD7, SLC25A5, DIPK2A, ELK1, FBXO40, GPX6, SGK3, PLIN4, TMEM50A, UPP1, PAPOLG, SSPN, MPP2, CHD3, KMT2E, GYPC, STAG2, GDF2, PEX11A, BNIP3L, DOP1B,
IREB2, EPB41L2, DOCK5, PPARGC1A, KCNAB2, ACAD11, PIK3R1, ARHGEF16, SFXN2, ARHGAP5, RPS6KA1, CNTRL, CCSER2, ERBIN, KLF10, RC3H1, TTLL8, ALB, GRN, SLC4A8, DIO1, SULF2, CYS1, SERPINE2, SEMA5B,
MTHFD1L, NCK2, KLF3, TOLLIP, SLC16A13, ETNK2, ISYNA1, MYO19, SMG1, RAB43, PTPRD, SNAI3, TMTC2, PDE1B, STIM2, FBP1, FGFR3, ITCH, FBXO30, SLC30A2, TRPM8, RENBP, SLC25A13, ENHO, CRYBG1,
HCLS1, ANGPTL4, ACAP1, ZPR1, TNRC6B, FADS2, NR1I2, DCAF6, CPEB3, PIK3C2A, DMPK, SEL1L3, NCEH1, IL6ST, HNF4A, GDA, RAD51B, IL15RA, PRR18, IL10RB, CHMP4C, ZBTB7A, GCK, RGS12, UCP2,
CD302, DNAJB6, FAM110C, SP8, USP2, KALRN, TMED5, MAP3K6, HHIPL1, FHAD1, GOLIM4, S1PR5, RIPK4, PITPNM2, INSYN2B, PLAG1, ZNF276, MAFB, SLC25A27, PSD3, RUFY4, MIA3, KCTD12, APBB3, ZNF106,
AKR1D1, HDGF, SQOR, SORCS2, LAMC1, SLC1A2, EPHA2, LMO7, NYAP1, ACO1, CUL4A, ALDOC, NR2C2, LPCAT3, UBR2, SULT1A1, FGF9, SLC16A11, BBS12, SH2B2, NTRK1, ZFP36, TRH, DIS3, PLEKHG3,
RNF24, LONRF1, NDFIP2, TOB2, JAM3, ACOT7, NAMPT, DSPP, ZC3H8, SIRT1, EIF4EBP3, NHSL3, CHDH, PTP4A3, SECISBP2L, GEMIN2, EEIG1, CAPN10, KLF13, TCP11L2, LPIN1, FAM117A, EEF2K, FGFRL1, FMO4,
TMEM51, ALAS1, NR1D2, KYAT3, HIF1A, VEGFB, SYN3, INSIG1, ASCC3, RICTOR, MED14, ATP23, SLC2A5, TMC7, PNPLA2, ZFP28, PREX1, DCUN1D3, OR52H1, RPS13, ACVR2B, CNMD, HOMER2, CABLES1, GALK1,
EFHD2, DDO, ATG3, DYNC2H1, KCNK5, TIGIT, GAS2L3, FNIP2, SETD4, SLC8B1, SNX13, RCAN2, ME1, AKAP11, BHLHE40, SMYD1, GAB1, TMEM54, PLTP, ATP1A1, PPP2R2D, REV1, CNN3, SPAG9, TXNDC16,
PKN2, STK35, ABHD3, CRYL1, TNFRSF1B, GNAT1, ALDOB, TKFC, KDM6A, HPGD, TPCN1, SLC17A2, GFAP, BHLHE41, NOTCH1, FAM47E, STEAP2, SLC20A1, TNFSF8, NAB1, PAPSS2, DGAT2, GALM, LIN7C, APC,
PRKAA2, MAP2K3, AIFM2, FGD2, CPXM1, REEP5, SLC25A51, PI4K2B, SUSD1, SLC4A7, SARDH, LPAR2, APOM, PPP1R15B, SYDE2, MARVELD1, SYNPO, FMR1, PLK3, SH2D4A, KCNK3, SEC23A, RNF152, KIAA0930, FBXO31,
PANK3, MPP1, PRG4, TBC1D1, ZNF292, SLC22A5, BCO1, GAS6, YWHAH, CASP7, DDT, CDHR5, SPATA2L, ATF3, PPL, DACT1, PCSK6, SLC16A5, RGS16, HECTD1, TOM1L2, PGAP1, ROCK2, NHERF1, BLTP3B,
NRXN1, NHLRC2, SYNJ2, PHC1, TAPBPL, PDE4D, PAQR7, PTP4A1, RGS1, CDC42EP1, TEAD1, PDCD1LG2, PHF19, KLHL23, NARF, TMEM98, TRIB1, MR1, TTC39A, TCIM, MERTK, ERRFI1, NLRC5, TNS2, PCTP,
RNF225, CFAP54, RNF145, ALPK1, DECR2, ANKRD55, GYS2, SLC10A2, CYP46A1, ITPRID2, MAOA, CADM2, GPD1L, ONECUT2, ACO2, NECTIN3, ESR1, CSF1, IPMK, NDEL1, DDHD2, MGLL, POLR2A, CALN1, XKR9,
VEGFA, UGCG, MUC1, PDXK, DNAH3, BUB1, TNS3, TK1, PAK1, PPM1A, RASGEF1B, ADAMTSL4, SEPTIN6, COBL, IGFBP5, TMEM185A, ASPA, JUN, P2RY1, MAN2B2, EZR, OSBPL5, GRPEL2, IVNS1ABP, GAL3ST1,
QPCT, HERPUD1, ULK1, TUT4, LBR, PRSS8, MORC3, FASN, SRGAP2, CD276, VAC14, GSTT1, P4HA2, PERP, ADAP2, RNASEH2B, RSPH4A, INTS8, ZFP91, ADARB1, ITPR1, CBR1, CTDSP2, PKLR, CXCL9,
NAP1L3, GARRE1, TSPAN4, RRM2, CCDC57, SLC25A47, WFDC2, STAMBPL1, ASL, RANBP3L, CLCN2, BMP2K, HYCC2, IDH1, CASP3, FAM117B, ARHGAP4, DSG2, ST3GAL5, PCSK4, CNOT12, IMPG2, CLN8, HHIP, B4GALT5,
NMRK1, STMP1, SLC5A6, FMO1, PTGIS, CTSC, DMRT2, SLC25A32, MAPKAPK3, PIRT, TGFBR2, SLC2A2, ERLIN1, LRP4, TTLL10, NOL3, MGST3, EMP2, CPSF4L, TXNIP, MAP3K5, SUSD6, FADS1, NR1I3, SLC16A7,
SRCAP, CHN2, WWP1, KNG1, EPAS1, KDM7A, HMGCR, UHMK1, ANXA7, CCND1, NFKBIA, ATP13A3, STRN3, ZCCHC24, BRIP1, PLPP2, RASAL2, LDLRAD3, CNTFR, DPYD, NEDD9, BDNF, CFH, ZFYVE9, GBE1,
BAG2, POLE2, HSD17B6, ACACB, IER3, NREP, RUNDC3B, KAT2B, DSC2, CFB, DCLRE1A, FBF1, KCNK10, ATP1B1, PRRT2, NPC1, DCLK3, DNAJA2, PANK1, LIMA1, TLR5, COX7A1, HYCC1, BRD1, PER3,
SLC41A1, PIM3, KIAA1191, GABBR2, CDKL2, MIA2, BNIP3, CGNL1, GNE, SPRY4, XDH, PPP1R1B, PORCN, TENT5A, NRG4, FCHSD2, P2RY2, TRAK2, SMC6, FOXA3, IRF8, ABCD2, ETNPPL, SAR1B, TBC1D8,
ELOVL6, APLP2, LCOR, ID1, POR, TMPRSS4, TAT, DGKH, AQP11, GDE1, HSPB1, RIOK2, ABCC9, PGM2L1, APP, RDH16, GRID1, CSRP2, MEF2A, TIMP3, ATRNL1, YOD1, TFDP1, PICALM, PLCXD1,
ARL13B, THRSP, HNMT, GPR146, FREM2, SEC31B, MACO1, ARHGAP6, NRP2, C11orf24, EVL, NGEF, MIGA1, ARHGAP21, BBOX1, PLEK2, RAPGEF4, PDXP, AK2, INTS6L, IGSF8, AS3MT, SACK1D, SPTBN2, ACSM5,
DDX3X, ESRRG, SMAD9, CXCL12, SPRED1, ZNF750, SIK1, CCNE1, RASSF4, IQGAP1, MYO1C, SESTD1, PPP1R10, VPREB3, CTNNBIP1, ZFYVE26, IL34, OTUD4, LMTK1, GPR31, IDH2, HES7, DUSP8, CD74, C6orf62,
IL6R, AGMO, MYO18A, ITGA9, PTBP3, SLC25A37, GPC1, KLHL13, PARP4, STARD4, NR3C1, PCDHGC3, FRMD4B, PHLPP2, NCOA4, G6PD, SLC1A7, RB1CC1, WIPF3, GPCPD1, PDE10A, DDX5, DPP8, TIPE3, PDHA1,
AZIN1, RNF19B, HES6, WNK4, TSPAN12, HLA-DMB, CIART, ZSWIM6, BMF, MMP15, CCL5, TSTD1, RTN4, MAFF, ZC3H13, ATP11B, PEAR1, BAIAP2L1, TNFSF10, SOX12, GJA4, LY75, TARS3, TNFRSF19, EP300,
CHD1, SAA4, RMND5A, MME, FNIP1, ALDH6A1, ARRB2, ROGDI, ATL2, NUP62CL, GREM2, UNC13B, HSD17B11, SUN2, UPP2, RALGAPA2, KIAA0232, SLC12A7, PSMB8, PSMB10, SLC40A1, TSKU, NADK, ASXL2, MECP2,
TMEM170B, MAPRE2, PRR16, SUCLG2, BMP4, MFSD2A, SCN1B, EPB41L5, RAB23, CRIM1, SLC16A12, ADH1C, MINDY2, FLNB, TBKBP1, HSPA2, TNNC1, SP100, LDAF1, CTIF, NAALAD2, PRODH2, SF3B1, PTGR1, DNMBP,
CD207, AHCY, MC3R, HKDC1, MAN2A1, TGM1, EPOP, C8orf88, SBK1, HMCN1, GCH1, CXCL13, INMT, ZBTB44, LPIN2, RECK, ITPRIPL1, PRNP, ARHGEF26, SORBS1, DUSP1, AACS, SSH2, SFXN1, RALGPS2,
DYNLT4, TLCD1, MAN1A1, SLC13A1, TBC1D16, POLR2B, SPAG4, LTBP4, SH3GLB1, ICAM1, ACY1, PRPF40A, OSBPL1A, COL27A1, ACTN1, HUNK, GPRASP3, RCL1, ZDHHC2, OTUD6B, NAALADL2, PPTC7, SYTL1, SEC24A, SORD,
SUMO1, TBC1D30, RYK, FCHO2, FES, SANBR, UVRAG, KLHL7, ANGEL2, FITM2, TCIRG1, EPOR, PPP1R3G, KIAA1549, KNTC1, ACOX1, ABHD6, BLNK, FECH, FABP1, IFRD1, SLC41A3, MYCN, OSBPL3, TNFSF12,
VPS13A, TTC17, BRCA1, TMEM131L, ERAP1, ANKRD12, DHRS7, CDH19, TRIB3, SLC25A20, KIAA0040, ADD3, DCT, CARD10
